AGO1 KD human GSE42600 sample 1802
Homo sapiens, Enrichr library Gene Perturbations from GEO

Study: GSE42600
Set type: genes differentially expressed after knockdown, knockout, mutation or overexpression of the named gene
Resource: http://www.ncbi.nlm.nih.gov/geo/

Up-regulated or higher (295):
CTH, LOC100131860, GLYR1, LYST, PPME1, BDNF, TRERF1, MRPS6, MIR137HG, PLA2G10, IL31RA, ZNF788P, NNMT, PLEKHB1, C4orf46, OPTN, PDZD2, ELL2, GPRC5B, OLR1, ZNF804A, PRRG1, LAMP3, SYT11, TNFAIP3,
ABI3BP, CDC42EP3, ZNF618, MIR186, YWHAH, RHOJ, GLS, DCLK2, RBMS3, TNFSF15, MIR301A, ATOSA, AMOTL2, TRIM16, ERBB3, RELN, KCND2, TGFBR3, IL6, TRIM14, TSPAN1, LIN52, EPHA7, HERC5, S1PR1,
ZNF844, PSORS1C3, GADD45A, MAPKAPK5-AS1, ARF4, MIR29C, TMEM243, FIGN, SP110, TGFB2, MID1IP1, JARID2, SERPINB5, CPED1, OSMR, GALNT4, C6orf132, LOC100130876, OPHN1, MAP3K14, RPS20P27, SERPINB2, CLTRN, AGR2, VSTM1,
S100A4, REXO2, MIR137, HBD, DRAM1, TLN1, MAMDC2, NFKBIA, UBE2H, FRMD6, NPPB, C4BPB, APOBEC3G, DPP4, SMURF2, SAA1, RAB3B, BDKRB1, SRF, CD24, CASTOR1, RNU4-2, FGF1, TACSTD2, PTX3,
ADM, TAAR3P, CYTH3, RPE65, ARRDC3, SLPI, RAB5B, MIR503, ZNF207, SERPINB7, CALD1, PAX8, EREG, NTN4, ENC1, CCL5, CDKN1A, SNORA74A, ACTG2, MAML2, SLC5A3, DUSP14, FGFBP1, TSPAN8, KLHL4,
POGLUT1, SERTAD4, HHIP, TNRC6A, GPR176, OTUD1, MYL9, ARHGAP42, RRAGB, C6orf120, SATB1, LOC100506990, GULP1, ANKRD1, PLCXD3, RFX5, CYB5A, NMNAT2, FAM138C, CPA4, PRSS35, RHBDL2, AREG, COBLL1, B3GALT1,
IL13RA2, CDC42SE2, LBH, ABL2, GLTP, MYCT1, H2BC12, CSRP1, ERRFI1, CDK2AP1, GPR65, NTNG1, C2orf15, MOSPD1, LIPH, ZNF487, SAMD9L, SGK1, COX7B, GKN2, IL7R, MOB1A, CAVIN2, TRAK1, TCF20,
INPP4B, MFGE8, TSC22D2, FABP4, UST, ITGB8, DIO2, DHCR7, TPMT, TMEM64, AKR1B10, WFDC3, USP53, RBMS2, TMEM263, LRRC10, NETO1, RNF38, PLAT, DUSP5, GDPD1, LMO7, NUAK2, HERPUD2, ARL6IP5,
NAV3, CYBRD1, TAGLN, MIR22, ABCC9, IFNGR1, SPTLC3, SAA2, HIPK3, RAB30, IGFBP5, TUFT1, PI3, IL18, NEXN, SLC12A6, LINC00052, TNFAIP1, CEP170P1, NFAT5, ZNF738, F3, PIK3R3, CLEC2B, LY96,
ANGPT1, SUGT1P3, ATP6V0E1, KCNJ8, PKP2, GRAMD2B, DUSP10, IL33, GABARAPL1, GBP4, VGLL3, TMEM171, ADAMTS5, FBXO32, TMEM45A, RPL23P8, SLC16A2, GFRA2, SLC7A11, EMP1, AKR1B1, CLDN1, MCTP1, COL8A1, AOX1,
RPL34, GPR87, SHISA3, GBP3, MEIS2, RGMB, SLCO1B7, CAV1, ARID5B, STXBP6, CASP3, C5orf46, DAB2, KITLG, TAS2R20, PLSCR4, SPINK6, LPAR6, BMP4, FIG4, S100A3, RIMS1, LMNTD2, CREB3L1, PLCB4,
RND3, BIRC3, PLAC1, TNS3, ALG1, ATP1B3, UBAP2L, EHF, GNG2, LIMA1, UBE2G2, IL1A, IFIT1, F2RL2, GLT8D2, FLJ42393, SEMA3C, ZNF362, ANXA3, MARCHF4

Down-regulated or lower (305):
ABCG2, ACBD3, ACBD5, ACTA2, ADAM19, ADGRE2, ADGRF3, ADGRG1, ADPGK, AFAP1-AS1, AGO1, ANGPTL4, ANKRD52, ARHGAP12, ARHGAP19-SLIT1, ARL6IP1, ASB13, ATG10, ATXN7L3B, AURKB, B3GAT3, B4GALT6, BAG4, BAGE4, BCAS1,
BIRC2, BLOC1S2, BLOC1S6, BMPR2, BRCC3, C11orf71, C6orf52, CAVIN3, CCDC59, CCDC90B, CCNE2, CDC25A, CDC25C, CDC50A, CDC7, CDCA2, CDCA3, CENPF, CHPT1, CLIP4, CLOCK, CMTM8, CNEP1R1, COL6A3, COPZ1,
CPLX4, CRABP2, CST1, CYP24A1, CYP2B6, DCLRE1A, DENND11, DENND5B, DENND6A, DEPDC1B, DNAAF10, DNAL1, DPH6, DTD1, EDEM2, EDEM3, EGR1, EIF2AK3, EIF4EBP2, EPCAM, EPDR1, ERLIN1, ESCO2, ETFB, ETNK1,
FAM174B, FAM219A, FAM27E3, FAM89B, FAM91A1, FBXO28, FBXO48, FLJ37201, FLJ40288, FLJ44896, FUCA2, G3BP1, GABARAPL2, GAGE2E, GALNT1, GCLM, GCNT2, GGA3, GK, GMFB, GMNN, GPD2, GPR39, GRAMD1B, GUCY1B1,
H1-3, H1-6, H2AC4, H2BC14, H2BC26, H3C1, H3C3, H4C12, H4C14, HADH, HBE1, HBS1L, HJURP, HLTF, HMGN2, HMMR, HNF4G, HNRNPAB, HTATSF1, IFRD1, ISCA2, KCTD3, KIF2C, KIF4A, KLF11,
KLHDC10, LAMA4, LINC00339, LINC02693, LINC02901, LMLN, LOC100129112, LOC100996333, LOC389765, LOC653653, LOC727924, LPGAT1, LRCH2, LRRC8B, MAPRE3, MARVELD1, MBOAT1, MCM10, MDM4, MED20, METTL21A, MFAP3, MGAT4A, MIOS, MPZL2,
MRGBP, MTMR1, MTMR6, MYEF2, MYLK4, MYRF, NAA30, NADK2, NCBP2, NCEH1, NEK2, NEK4, NEK6, NFIC, NPTN, NREP, NUCKS1, NUCLEOLIN, NUFIP2, NUP210, NUP62CL, OPN1MW, OR52K3P, OR7A17, ORC2,
OSTM1, PAFAH1B1, PAFAH1B2, PAIP2B, PBK, PCDH20, PFKFB1, PGM2L1, PIGN, PITPNC1, PLA2G15, PLCH1, PLEKHA1, PMEPA1, PODXL, POLR1HASP, POMK, POP5, PPP1CA, PPT2-EGFL8, PRIM1, PRKAA2, PRPF40A, PRSS40A, PTGR2,
PTHLH, PTP4A1, PTPN3, RAD23B, RAD51, RARB, RASL11A, RBBP5, RBM23, RBX1, REEP4, REEP5, RFC5, RGS2, RHBDD1, RHEBL1, RIN2, RNF157, RNF168, RNF170, RRM2B, RUMY1, RUMY4, SCG5, SENP5,
SERPIND1, SESN1, SFXN1, SFXN5, SGK3, SH3RF1, SHCBP1, SIRT1, SKA2, SLC11A2, SLC1A5, SLC22A5, SLC25A16, SLC39A6, SMAD3, SMARCA4, SMARCAD1, SMARCD1, SMC1A, SMOX, SNHG1, SNORA62, SNORD105, SNORD13P1, SNORD14E,
SNORD25, SNORD35A, SNORD59B, SPIC, SPIN4, SPINK14, SPRED1, STC1, SUCO, TBC1D5, TDG, TDP1, TGFBI, TIGD2, TLCD1, TMA16, TMEM107, TMEM116, TMEM267, TMEM37, TMEM38B, TMEM41A, TMEM60, TMEM81, TMSB15A,
TNFAIP8, TRMT2B, TTC13, TTL, TTTY12, TUBG1, TYMS, UGT2B7, UHMK1, USP46, VLDLR, VLDLR-AS1, VPS54, WASHC4, WIPF1, WNT7B, XPNPEP3, XRCC2, YWHAE, ZDHHC13, ZFAND4, ZNF395, ZNF460, ZNF483, ZNF678,
ZNF681, ZNF695, ZNF721, ZWINT, ZZZ3
